Cell-essential genes in LS411N
Homo sapiens, BioGRID ORCS

Genes with a Scaled Bayesian Factor (BF) greater than 0 were identified as fitness genes (hits) for this cell line in this CRISPR screen. The modified BAGEL analysis computed gene-level BFs by the sgRNAs by averaging them instead of summing them. A 5% FDR threshold was used.

Cells: LS411N (Cecum Cancer Cell Line)
Setup: Timecourse, 14 Days
Phenotype: cell proliferation
Library: Human CRISPR Library v.1.1 (CRISPRn, knockout, Cas9)
Format: Pool, negative selection
Genes scored: 17995
Analysis: BAGEL
Hit criterion: Score.1 (Bayes Factor) > 0.0
Study: Behan FM (2019), PMID 30971826

Hits (1235):
VPS25, USP17L5, UBL5, UBE2I, TOP2A, TINF2, SRSF3, SRP54, SPC25, SPC24, SNRPG, SNRPE, SNRPD3, SNRPD1, SMU1, PRELID3B, SLC7A1, SF3B5, SARS1, RSL24D1, RPSA, RPS7, RPS3, RPS29, RPS28,
RPS23, RPS21, RPS20, RPS19, RPS18, RPS15A, RPS11, RPL5, RPL34, RPL31, RPL27A, RPL23, RPL21, RPL13, RPA3, RPA1, RGPD6, RBM39, RAN, RACGAP1, PSMA6, PRPF38A, PRPF19, PPIL2, PPIA,
POLR2A, PLGLB2, PHF5A, PHB2, PHB1, PCNA, ORC6, NUP160, NPIPA5, SNU13, NARS1, MAD2L1, LRR1, KIF23, KIF11, INCENP, HSPA9, HSPA8, H2BC9, H2BC7, GINS1, FAM86B1, ERVW-1, EIF4A3, EIF3F,
EIF1AX, DYNC1I2, DHDDS, DARS1, CSE1L, CDK1, CDC27, ARPIN-AP3S2, BCL2L2-PABPN1, AURKB, ATP2A2, ABCE1, H2BC3, FAU, SF3B6, PUF60, DHX9, YRDC, CPSF3, SS18L2, ATP6V0C, RPL3, RBX1, SBNO1, EFTUD2,
RPL29, TSR2, RPL6, CTNNB1, RPL17, WRN, LSM5, RRN3, HMGCS1, SF1, SNRPA1, CCNK, CDC7, NXT1, TTC27, LCE1E, RPS4X, POLR2F, THOC2, ATP6V0D1, ERH, DTL, SNRPF, RPS15, RPL7L1,
SAMM50, RPL37A, CCT3, CDC26, NEDD8, CCT6A, RPL30, PRELID1, SF3B3, ADSL, CLP1, RPL15, RPL8, CDC20, RPLP1, ESPL1, PSMA3, RPL18A, EIF3B, C12orf75, PMF1-BGLAP, ARIH1, PRPF31, IPO13, NEDD1,
RPL11, ALYREF, XAB2, MYC, GTPBP4, IGBP1, MAT2A, CCT4, CKAP5, MIS12, BIRC5, UTP15, ANAPC10, SDE2, POLD1, IK, RCC1, NCBP2, SNRNP25, HNRNPK, DDX39A, LSM2, PSMB4, RPL36, COPB2,
RPS8, UBA52, CDC5L, NUP85, HARS1, SNRNP35, DONSON, H2BC18, PSMB3, CAPZB, PRMT1, USP39, DHX37, RTF2, MCM7, TCP1, SART3, RRM1, POLR2B, RPAP1, PSMB6, GSPT1, KIN, EEF2, SNRNP200,
SMC4, CDT1, PFDN6, DTYMK, NCAPD2, H2BC11, COPS5, DDX56, DHX15, AFG3L2, SNRNP27, XRCC6, NUP93, DDOST, PSMA7, WDR33, NUTF2, CRNKL1, RUVBL2, YARS1, RANGAP1, TMSB4Y, EIF2B3, PELO, PPIAL4G,
POLR2C, RBMX, EIF2B4, CDK9, MCM5, ATP5MF, PSMB5, DDB1, POLR1F, PSMD11, PSMC3, WDR43, SNAP23, CHEK1, CCT8, HNRNPL, DHX8, TICRR, PSMD12, RPS5, PPIL4, RPL19, DUT, LSM3, EIF4A1,
EIF2B2, NIFK, VCP, SF3B2, CENPM, CPSF2, NUP88, H2AC14, ACTR2, UPF2, RBBP4, FBXO5, CNOT3, INTS6, KPNB1, KRTAP5-10, RAD51, RBM14, RPF2, FAM177A1, FARSB, SF3A3, RNPC3, PSMC5, UBTF,
RPL27, MCM2, SNRPD2, RAD17, PSMD6, GMPS, RBBP8, RFC5, SPDL1, CTDP1, INTS11, LSM4, CARS1, NUDT4, LSM7, RPA2, HINFP, H3C13, DNAJC11, ANAPC1, PAFAH1B1, MPHOSPH10, ACTL6A, TXNL4A, CHMP6,
ISCU, CDC123, SKP1, LARS1, TSG101, RPL12, POLR2D, RBM17, CDC16, DHFR, DDX39B, RHEB, RIOK1, DYNLRB1, WDR46, LTO1, RPS2, TOP1, RPS16, TRMT112, ALDOA, AHCTF1, SRSF7, MARS1, STX4,
HAUS1, PSMC6, PCBP2, NUDT21, PLK1, RPP21, DENR, POLD2, SRSF2, ZNG1C, MCM6, PSMB1, RPL18, SCD, BCAS2, SCAP, ATP6V1E1, TUT1, RPL7, SUPT5H, YBX1, XPO1, DAD1, SRSF1, PSMC4,
FAM133B, RPL38, ALG1L1P, EIF4E, CENPK, ZRSR2, PGAM4, ATR, RPS9, SF3A1, BANF1, RNMT, SCFD1, ERCC3, NCBP1, SDAD1, PMPCA, SF3B4, EIF3G, PSMA2, POLR2L, NGDN, QARS1, GINS2, RPLP2,
TLK2, RPL10A, RPL32, RPL24, TONSL, CDC37, ELL, AKR1B15, BUD31, TARS1, MFAP1, BYSL, PSMD14, KNL1, MAK16, RPS12, CCT2, ECD, SRP68, TXNL4B, RFC4, RBBP6, CDC23, NSF, NUP214,
INTS7, SYNCRIP, GTF2A2, RPL14, PMPCB, SNW1, GNL3, GTF2B, TERF1, U2AF2, TTC1, RCL1, SAP30BP, GYPE, SUPT6H, SEC13, VPS28, POLA2, CDC6, COX7B, SF3A2, RNF113A, PCBP1, WDR12, NUF2,
WEE1, COPS8, NAPA, CSNK1A1, H2BC4, NSL1, YJU2, ABCF1, EIF1, TRAPPC3, CDC73, MED28, EIF3I, URI1, LUC7L3, THOC5, RPL22, TRAPPC8, EIF4G2, CHAF1A, POLR2E, BCLAF1, RRM2, H3C14, EIF2B5,
LIN52, ATP6V1B2, GTF2E2, IMP3, RPL36A, RAB10, OGT, CFAP298, CENPE, PRIM1, SNRPB, GUK1, RABGGTB, RBM22, CDK11A, SRP9, PABPC1, ZNF141, ZWINT, SDHD, BRF2, GRPEL1, SAE1, EIF3D, TOPBP1,
PRPF4, NAPG, CSTF3, DIMT1, CDC45, PSMB2, IPO11, HAUS5, UBAP1, NPAT, UFD1, DEFB125, EIF6, SYF2, POLR2H, EIF2S1, ECT2, NUP133, CDCA8, RPS14, ENY2, YKT6, PSMD3, SSU72, PDCD11,
PPP1R8, RIOK2, KRTAP9-4, BMS1, PABPN1, METTL14, PKMYT1, TAF6, UBA2, PSMA5, PAM16, RPL7A, ZPR1, MED6, SMAD4, EIF4G1, ARF4, MCM3AP, SUCLA2, MMS22L, GINS4, TMED10, PCID2, EXOSC4, RFC3,
DDX47, UTP4, RAE1, UBB, CIAO3, SSRP1, RAD1, HEATR1, CHMP2A, WDR70, TUBG1, AQR, TUBGCP4, ARCN1, KAT8, EPRS1, H2BC13, RBM25, WDR75, PPP1R10, CENPW, KANSL3, NUP62, NUP155, FBXW11,
TCAF1, XRCC5, PLRG1, LCE2A, UBR4, POLE, POLD3, TFIP11, LTV1, GPN2, PRAMEF6, RPL13A, ZNF730, TMEM258, COPS2, VIRMA, AAMP, STRAP, IFITM3, RFC2, CENATAC, WBP11, DDX49, DHFR2, DDX41,
DDX18, FARSA, TUBA1C, MED27, POP5, EIF2S3, RPS6, ANKLE2, PSMC2, COIL, ADSS2, YAE1, PSMD1, POLE2, KRTAP5-6, DHX16, SMNDC1, CTPS1, RPL26, DKC1, SF3B1, ATP5F1A, NUP98, PRPF40A, SLC9B1,
SRPRA, NPLOC4, RRP12, NUBP1, CFL1, SCG3, UPF1, PWP2, DDX3X, RPS10, VPS37A, RPP14, KANSL2, CCNB1, ZBTB35, RGS13, USP37, NRBP1, PRC1, SDHC, KIF18A, CEBPZ, PTMS, PRPF8, KCMF1,
CHAF1B, SNRNP70, RPS13, CLNS1A, DDX21, CYCS, GTF2H2C, KRTAP5-11, BRF1, SKIC8, URB2, AARS1, ZNF98, METTL16, MFN2, PPP1R11, EIF5, YWHAE, TARDBP, RACK1, PFDN2, SSB, TIMM23, KRTAP5-8, PSMD2,
CENPC, TRIM49D1, TP53RK, NSA2, CEP192, THAP1, SPOUT1, PREB, MED14, SLC39A7, PDRG1, INTS2, SSX1, DDX10, DNAJC17, WDR36, NOP56, SNAPC1, SFPQ, DSTN, NOL6, ALG11, RBMXL1, TRNT1, SENP6,
U2AF1, LYRM7, CCT7, ANAPC4, COPA, WARS1, DUXA, CLSPN, COX17, PPWD1, RPL4, INTS4, PPP1R7, RSL1D1, GLUL, ILF2, HSPE1, DAP3, OTUD4, UQCRFS1, EIF3A, TAF13, EIF3M, PLK4, PCBD1,
RARS1, GGPS1, EIF3E, MAX, EIF3J, ARMC7, UBE2N, SNAPC4, FTSJ3, SLU7, SRRT, PSMD7, TUBB, NUFIP1, BUB1B, CTR9, ZMAT2, COPZ1, SPATA4, PDCD7, NXF1, SUPT4H1, TBL3, GNL2, MED22,
EGR2, SMARCB1, PISD, GBF1, EIF3CL, UBA1, VARS1, PRPF6, DBF4, TIMM9, ZNF207, NOP16, ISY1-RAB43, LCE1F, SNF8, PTP4A1, OCM2, INTS9, CRCP, ACVR2A, POLR3G, IFNGR1, NUS1, PRAMEF22, PMF1,
RRP9, CFAP20, EIF2S2, CRCT1, RNPS1, ISY1, LLPH, NUP50, PRAMEF5, CMPK1, PSMC1, TPR, GAPDH, CENPN, FAM50A, SRP19, ELAC2, CCT5, 729574, SMAD6, KARS1, FAR2, ANGPTL5, DNM2, TIMM44,
RPP38, ATP6V1F, CCDC59, AATF, KRTAP5-7, NCAPG, BUD23, ZNHIT2, ANAPC5, UBE2L3, KCTD9, SON, H2BC21, MRPL50, PPP2R1A, ZNF284, MTREX, MALL, EIF5A, MT1E, MRPL34, RPL35A, NEK3, TUBGCP2, CD86,
ZNF705D, VTI1B, FKBP3, EIF2B1, TCOF1, POLR2K, LCE1C, ORC5, AP2M1, SMG6, RPL23A, CUL3, MTX2, EWSR1, BAK1, SPCS3, HMGCR, EEF1A1, LCE5A, PPP1R15B, DDX20, UTP6, POP4, TUBGCP3, PGBD3,
PDPK1, ADH5, INTS3, NDUFC2-KCTD14, DCTN2, TIMM13, TCEAL7, SASS6, PPAN, WAC, ZNF285, ALG14, SSX4, ISG20L2, YTHDC1, MRPL45, WDHD1, RAMAC, CPSF6, LYRM4, CHERP, HCFC1, LCE1A, PRAMEF7, COPS6,
MASTL, NUCLEOLIN, GAB2, MIS18BP1, BORA, NUP153, FSAF1, PDAP1, ZNG1A, DYNC1H1, FDX2, FBL, RMP64, CIT, SRFBP1, U2SURP, GTF2IRD2, BRD2, TXN, IL9R, HAUS7, NOL12, SEH1L, H2AC17, NOB1,
SUMO1, UBE2M, UTP18, INO80B, COX20, NVL, CWC22, UQCRB, PTPN11, NOC2L, SUGP1, SLC7A5, NCAPG2, MCM4, HAUS6, STK3, RPL35, PSMB7, NCAPH, H3-4, UBA6, ABT1, LCE2D, GART, HJURP,
SYS1, POLR3B, VCY, BRIX1, COPS4, DHX38, YY1, TRAPPC11, SLC25A38, TAS2R46, HUS1, ZNF429, RNGTT, HMGB1, VEZF1, GARS1, ZNF225, FBXO42, TSLIG1, GOSR2, CIMAP3, GLTP, ATRIP, ROMO1, TBC1D3F,
BRAF, EXOC3, KRT8, NRDE2, CHPT1, TEX9, NAT10, VCX2, HGS, TBCD, DDX54, SCGB1C1, BDP1, APOBEC4, SNRPB2, CSTF1, PSMD4, PYROXD1, ETF1, SYMPK, MT1A, ELOC, ZFAND1, PNN, MED30,
SSX3, ELOVL4, NDUFA11, MYOT, EIF5B, KBTBD2, PHAX, BRD4, WDR25, UQCRH, AK6, IPO7, MCM10, PCDHA12, POLR1H, TRIP13, NDC80, FTH1, PPP2R3C, GSDMB, MTCH2, GEMIN5, TAF1B, CSNK2B, H2BC6,
EIF3C, MCM3, ATP6V1D, POM121C, ASH2L, NUP54, SACM1L, ANAPC11, AURKA, ATP1A1, NOP14, MTRF1, ERCC6-PGBD3, ESS2, RPAP2, TOMM22, TMEM230, TNPO3, MT1B, IL18, PTPN23, NFYC, FOXP2, MTBP, YJU2B,
G3BP2, GPN1, GPS1, ARL2, CENPL, REDIC1, KDELR3, HAUS3, MRPL35, UTP20, HPR, SART1, HYLS1, PHGR1, NDUFAB1, RRP1, DBR1, PPID, NPEPPS, POLR3K, THOC1, KRTAP21-1, NAA20, MEPCE, GCSAML,
TDP1, CACTIN, BOLA3, VDAC1, WDR1, FKBP1A, CDC42, TOMM40, SUPV3L1, USP10, NDUFB10, HAUS8, SEC61A1, FAM177B, PRPF18, NDUFS5, SIN3A, DIS3, MRPL10, GABPB1, POGLUT2, UQCRC2, MPHOSPH8, ZNF83, H2AC18,
PA2G4, AGAP6, FMC1-LUC7L2, GTF2A1, CASTOR3P, RAD9A, EXOC2, TUBA1B, CTAG1B, SAMD4B, CNTNAP3B, FIP1L1, MRPS18A, CNOT7, RPL39L, SLC38A11, FAM32A, HSPA5, MYH9, MIMS1, NHP2, MRPL27, HSP90B1, BUB3, CIAPIN1,
DEXI, CD58, CA5A, HPF1, PAK1IP1, RABL2A, CHD4, HSF2BP, RPE, CCNC, TUBGCP6, HMGN5, ZNF486, RPS27A, RAP1A, PRB1, PPP4R2, H2BC15, POLR1A, TTI1, STX18, RBM42, NUBP2, TAF7, POP7,
THOC3, CDK7, HNRNPF, KRR1, PHF8, EXOSC2, MRPS10, OTOP1, BTBD7, HTATSF1, NOL10, PIGH, DPH3, DSN1, CTCF, SOCS5, GTF2E1, NRBF2, INO80, SPANXA2, ZSCAN4, MYBL2, C1orf54, OGDH, ZNF335,
EXOC5, ORC4, PPP1R12A, TMA7, PSMA4, NOM1, MCRS1, NDEL1, DCTN5, CENPA, WTAP, RPRD1A, IREB2, THAP5, RPL26L1, SECISBP2, ARHGEF38, CFAP96, STAM, RBMX2, ORC1, MAGOH, VPS4B, ASNS, KRTAP5-1,
TMEM167A, POLR2G, CCDC82, TRAPPC2, DDX24, OLA1, LSG1, ATP6AP1, PARL, MED4, TVP23C, YEATS4, RPLP0, ELP3, ATP5MG, ZMAT5, TUBG2, ATXN10, GMPPB, WFDC9, NDUFB3, AP2S1, TRIQK, HUWE1, DPCD,
SCAF11, PIK3CB, GABPA, WDR3, EMC1, ANP32A, SGO1, MRPL42, PRR13, LIN9, RAP1B, RAB28, TRRAP, ICE1, ST13, UFC1, NEFM, TTK, CTDSPL2, DMAP1, KRTAP12-4, NAA10, SUCNR1, PAF1, HNRNPC,
KDM2A, MDN1, AK9, CETN3, CMC1, LYRM2, TRAPPC1, POLR1C, ACTG1, ATP5F1B, BUB1, AMBN, HSF2, RCN1, VPS35, SRCAP, LAS1L, LCE2C, TMEM92, FABP5, POP1, TIMELESS, CKS2, MRPL16, COPB1,
CEP350, XRN2, RNF20, EMC7, FLNC, UBE3A, ARGLU1, RPF1, UTP25, DSCR4
